Compound: nystatin
Species: Homo sapiens
Database: DSigDB
Evidence: expression signature from Connectivity Map microarrays

Up in HL60 cells (5):
- CCL4 (C-C motif chemokine ligand 4)
- SPP1 (secreted phosphoprotein 1)
- IL1B (interleukin 1 beta)
- SLC16A3 (solute carrier family 16 member 3)
- NCKAP1L (NCK associated protein 1 like)

Down in MCF7 cells (9):
ATG5, BRIP1, CASP8AP2, NBEA, PTPN12, RFC3, RNFT1, TBC1D3P1-DHX40P1, ZNF652

Up in MCF7 cells (1):
CYP1A1

Down in PC3 cells (18):
- SAP30 (Sin3A associated protein 30)
- SCAMP1 (secretory carrier membrane protein 1)
- NUCKS1 (nuclear casein kinase and cyclin dependent kinase substrate 1)
- HDGFL3 (HDGF like 3)
- ZNF200 (zinc finger protein 200)
- GRSF1 (G-rich RNA sequence binding factor 1)
- ERAP1 (endoplasmic reticulum aminopeptidase 1)
- PKNOX1 (PBX/knotted 1 homeobox 1)
- FGF13 (fibroblast growth factor 13)
- HOXA1 (homeobox A1)
- RAB2A (RAB2A, member RAS oncogene family)
- RC3H2 (ring finger and CCCH-type domains 2)
- ISL1 (ISL LIM homeobox 1)
- CYP1B1 (cytochrome P450 family 1 subfamily B member 1)
- EIF5B (eukaryotic translation initiation factor 5B)
- UTP18 (UTP18 small subunit processome component)
- RNASEH2B (ribonuclease H2 subunit B)
- TWF1 (twinfilin actin binding protein 1)

Up in PC3 cells (10):
YWHAE, CALR, LILRB4, TLN1, MUC5AC, CNOT3, TGFB1, LY9, TSSK2, ARHGDIA
